Gene set: LJP006 SKBR3 24H-mitoxantrone-0.12
Species: Homo sapiens
Database: Enrichr library LINCS L1000 Chem Pert
Set type: genes differentially expressed after treatment with a drug or compound
Resource: https://clue.io/

Up-regulated or higher (92):
- ABAT (4-aminobutyrate aminotransferase)
- ADM (adrenomedullin)
- ALOX5 (arachidonate 5-lipoxygenase)
- ANXA3 (annexin A3)
- APOBEC3G (apolipoprotein B mRNA editing enzyme catalytic subunit 3G)
- ATF3 (activating transcription factor 3)
- BHLHE41 (basic helix-loop-helix family member e41)
- BMP2 (bone morphogenetic protein 2)
- CCL2 (C-C motif chemokine ligand 2)
- CCL20 (C-C motif chemokine ligand 20)
- CCN1 (cellular communication network factor 1)
- CCN2 (cellular communication network factor 2)
- CCNE2 (cyclin E2)
- CD69 (CD69 molecule)
- CDH13 (cadherin 13)
- CDKN1A (cyclin dependent kinase inhibitor 1A)
- CHI3L1 (chitinase 3 like 1)
- CLU (clusterin)
- CSRP2 (cysteine and glycine rich protein 2)
- CX3CL1 (C-X3-C motif chemokine ligand 1)
- CXCL10 (C-X-C motif chemokine ligand 10)
- CXCL11 (C-X-C motif chemokine ligand 11)
- CXCL8 (C-X-C motif chemokine ligand 8)
- CYTH1 (cytohesin 1)
- DEPP1 (DEPP autophagy regulator 1)
- DHRS2 (dehydrogenase/reductase 2)
- DKK3 (dickkopf Wnt signaling pathway inhibitor 3)
- DLX2 (distal-less homeobox 2)
- DRAM1 (DNA damage regulated autophagy modulator 1)
- DUSP3 (dual specificity phosphatase 3)
- EDN1 (endothelin 1)
- EGFR (epidermal growth factor receptor)
- FABP7 (fatty acid binding protein 7)
- FAS (Fas cell surface death receptor)
- FILIP1L (filamin A interacting protein 1 like)
- GADD45A (growth arrest and DNA damage inducible alpha)
- GBP1 (guanylate binding protein 1)
- GBP2 (guanylate binding protein 2)
- GGH (gamma-glutamyl hydrolase)
- GPM6A (glycoprotein M6A)
- GRB10 (growth factor receptor bound protein 10)
- HCP5 (HLA complex P5)
- HEG1 (heart development protein with EGF like domains 1)
- HLA-B (major histocompatibility complex, class I, B)
- HLA-C (major histocompatibility complex, class I, C)
- HLA-DQA1 (major histocompatibility complex, class II, DQ alpha 1)
- HLA-F (major histocompatibility complex, class I, F)
- HLA-G (major histocompatibility complex, class I, G)
- ICAM1 (intercellular adhesion molecule 1)
- IFI16 (interferon gamma inducible protein 16)
- IFIH1 (interferon induced with helicase C domain 1)
- IFNGR1 (interferon gamma receptor 1)
- IGFBP2 (insulin like growth factor binding protein 2)
- IKBKE (inhibitor of nuclear factor kappa B kinase subunit epsilon)
- IL32 (interleukin 32)
- IRF1 (interferon regulatory factor 1)
- JUN (Jun proto-oncogene, AP-1 transcription factor subunit)
- LAMB3 (laminin subunit beta 3)
- NFE2L3 (NFE2 like bZIP transcription factor 3)
- NFKBIA (NFKB inhibitor alpha)
- NFKBIB (NFKB inhibitor beta)
- NIBAN1 (niban apoptosis regulator 1)
- NTRK2 (neurotrophic receptor tyrosine kinase 2)
- PALLD (palladin, cytoskeletal associated protein)
- PARP12 (poly(ADP-ribose) polymerase family member 12)
- PLK2 (polo like kinase 2)
- PSMB8 (proteasome 20S subunit beta 8)
- PSMB9 (proteasome 20S subunit beta 9)
- PTGS1 (prostaglandin-endoperoxide synthase 1)
- PTX3 (pentraxin 3)
- QPCT (glutaminyl-peptide cyclotransferase)
- RELB (RELB proto-oncogene, NF-kB subunit)
- SDC4 (syndecan 4)
- SERPINA1 (serpin family A member 1)
- SLC2A6 (solute carrier family 2 member 6)
- SLC43A3 (solute carrier family 43 member 3)
- SLC5A6 (solute carrier family 5 member 6)
- SLC7A11 (solute carrier family 7 member 11)
- SOCS1 (suppressor of cytokine signaling 1)
- SOD2 (superoxide dismutase 2)
- SYK (spleen associated tyrosine kinase)
- TAP1 (transporter 1, ATP binding cassette subfamily B member)
- TCEAL9 (transcription elongation factor A like 9)
- TLE4 (TLE family member 4, transcriptional corepressor)
- TNFAIP2 (TNF alpha induced protein 2)
- TNFAIP3 (TNF alpha induced protein 3)
- TNFAIP8 (TNF alpha induced protein 8)
- TNFRSF9 (TNF receptor superfamily member 9)
- TNIP1 (TNFAIP3 interacting protein 1)
- TPM1 (tropomyosin 1)
- TRAF1 (TNF receptor associated factor 1)
- ZBTB18 (zinc finger and BTB domain containing 18)

Down-regulated or lower (52):
ADIPOQ, AGR2, AOC3, APOD, ASPN, BCHE, BMI1, C6orf62, CD36, COL15A1, CPT1A, CRABP2, CRIP2, DIP2C, EHF, ENPEP, ENPP2, FASN, GAS1, GATA2, GREM1, GULP1, INHBB, KIF20A, LEPR,
LOC220594, LPL, LXN, MYCN, NR2F2, NTS, PCMTD2, PDCD4, PDZRN3, PLAAT3, PLCB4, PLK1, PRKCD, SCGB2A2, SCNN1A, SEC62, SH3BGRL, SPDEF, STEAP1, TARBP1, TGFB3, TPD52L1, TSC22D3, TSPAN4, VTCN1,
XBP1, ZMYND11
